CENPS
Homo sapiens, CM4AI KOLF21J CRISPRi Gene Perturbation Atlas, Harmonizome

Up-regulated genes (223):
ATP13A2, RGPD4, ACER1, CRISP2, FAM151A, RADIL, APOL6, CLEC5A, COL8A2, SAMD11, HSPA1L, C3orf38, ZP2, B4GALT4, KLHDC1, SIX3, TMEM139, CLDN16, ADRA2A, POU6F1, KLK7, FAM90A24, IRX1, DRC11L, ADRA1B,
SCN11A, TMPRSS5, DLX4, CREB3L3, SHE, PBOV1, SLC26A4, PLGLB2, PARP9, EGR2, COXFA4L2, OLFM4, DEF8, DBX1, OPRL1, CYP4Z1, SLFN12L, KRT3, SMIM31, LCAT, HEYL, SDR9C7, KCNH3, TMIGD1, ZMYND15,
MRC1, SLC38A7, UBE2M, AZGP1, SHISA3, PTGS1, SIX6, MYBPHL, EBF4, RBP4, HLF, UBE2U, ALOXE3, CTAG2, PAK2, ABCB5, CCDC28A, CARNS1, LRRC43, ZDHHC7, UTP3, ACTN1, PTGIR, PNLIPRP1, S100A4,
GPR149, GRK7, C11orf87, PARVG, LRRIQ3, GJB1, MAPK8IP2, AKAP11, CDYL, CCDC8, TMIGD2, SMPD1, GDF9, PGM5, LATS1, TMEM236, TNFRSF13B, CCR7, FAM177B, DAZAP2, KCNJ13, PCDHGB1, ADH1B, SBK1, LANCL3,
MYO1A, WWC2, SPDYE2B, AMIGO1, FPR2, DMRT2, BDKRB2, KCNK7, B9D2, MEI1, TMPRSS13, FAIM2, CH25H, CPLX4, CYP4F12, SPINT3, CDO1, CD177, PXDC1, ANXA2R, FIMP1, STOML3, PPP1R1A, ZNF804A, APOB,
CPB1, GPR119, ABCC11, NHLRC1, MMP13, LMTK3, OLIG2, SLC22A25, C11orf96, SRL, MSLN, THOC2, TDRD9, CEP295NL, MYH2, BLK, HSD17B1, KLHL24, STK31, GRM6, UBQLNL, G2E3, FOXD1, LIX1, HNF4A,
MYO16, SLC22A16, SPMIP7, NPDC1, CD27, ZNF831, ABHD1, CLEC3B, APLN, COL1A2, TBC1D17, HES4, ARHGEF5, ACP3, RSAD1, FOXL2, RBM24, SNTN, TSKS, COX7B2, GGN, ZNF628, CAPS, CA9, HUS1B,
OR2A2, GBX2, CTXND1, ANKRD61, MFAP4, FRK, MYOZ2, ENTHD1, MYH13, ZCCHC12, SLC60A2, NOAZFP, TEX29, CDH22, STKLD1, ISLR2, TP73, TRARG1, PLA2G12B, GJD3, OR2A42, F11, CAPN9, CXCL16, SNAI2,
ZNF560, SYT5, PRG4, SMPD3, FSHR, SAMD7, PCDHGB5, TLX2, TLE6, CHCT1, NANOS3, MYL4, CPN2, REP15, MAGEB3, B4GALNT1, PLEKHG1, BNIP5, ART1, PEAK3, ADGRG3, PDE1B, GARIN6
